Set: PDE4A
Species: Homo sapiens
Database: Harmonizome dataset LINCS L1000 CMAP CRISPR Knockout Consensus Signatures
Description: phosphodiesterase 4A, cAMP-specific. The protein encoded by this gene belongs to the cyclic nucleotide phosphodiesterase (PDE) family, and PDE4 subfamily. This PDE hydrolyzes the second messenger, cAMP, which is a regulator and mediator of a number of cellular responses to extracellular signals. Thus, by regulating the cellular concentration of cAMP, this protein plays a key role in many important physiological processes. Alternatively spliced transcript variants encoding different isoforms have been described for this gene.[provided by RefSeq, Jul 2011] (NCBI Entrez Gene Database, 5141)
Link: https://ncbi.nlm.nih.gov/gene/5141
Set type: gene perturbation
Association: gene-gene associations by differential expression of gene A following perturbation of gene B
Measurement: gene expression by L1000 assay

Increased expression (250):
TMSB15A, PRDX2, FGFR3, WDR7, PLA2G2A, SELENOP, ANXA6, TMEM50B, RPA3, CPVL, FXYD6, F13A1, ZNF652, CPS1, IMPA2, PTGIS, PAFAH1B1, CDCA4, MMP2, HADHA, HAL, GLO1, GINS1, KLHL23, ANOS1,
RAPSN, CPE, B3GNT1, PEG3, VPS72, OLFM1, DCXR, MS4A6A, CRIP1, NTS, NPIPB3, FGL2, SPON1, TNNT1, SRSF1, PRIM1, C7, RCN2, HP, TCEAL2, ENSA, TRMT5, CHKB, CCNF, PRKCB,
NQO2, NREP, ITGB3BP, TMEM14A, CSK, TFDP1, GUSBP3, CST3, FANCL, HBB, PSRC1, THYN1, CDK1, DICER1, PPA2, CETN2, SKP2, CA2, FKBP1B, ACAT2, TRAPPC3, OIP5, PIGN, MAP2K6, GSTA4,
CD302, DDHD2, OTULINL, LPCAT1, PDIA3, SLC37A4, LANCL1, EGLN3, ADAM28, PIMREG, BIRC5, RPS4Y1, EPHB2, TIA1, TIPRL, CTBP1, MAGT1, GPM6A, GANAB, ANKRD49, KIF20A, CDO1, CD14, CXCL9, AURKA,
ARB2A, TMEM106C, THAP12, HPF1, COPS4, PPP3CA, PBX1, DACH1, COMMD10, PER3, NCAM1, AURKB, TSPAN6, PTPRN2, MEIS2, TPGS2, CLEC7A, PGM1, AKR7A2, ABCB6, SORD, ECI2, ARG1, HSD11B1, FRY,
LSM6, KIF18B, SAMSN1, RPRD1A, RNASEH2A, EIF5A, DHFR, HMBS, NAP1L3, NRGN, ZBED8, HNRNPA3, CERK, ID4, ACKR3, NCAPD2, NSL1, FCER1A, NR2F1, TAF9B, DLGAP5, KYAT3, CRIP2, RMI1, RXRA,
SRP9, TIMM17B, HMGN5, NDRG3, HIC2, RLIG1, CRYZL1, RARRES2, DUT, MN1, TRMT2B, FBXO21, ZCCHC10, ARAP3, NEFH, CCNB1, LSM2, ADD1, ENPP2, SLIT2, PRR11, RTN1, DET1, FTO, SEMA6A,
GUK1, TMEM230, NLGN4X, PRKDC, ATP5ME, PAK1, BCHE, ABHD10, NAGA, CASP2, MYCN, ALDH3A2, RBMX, TADA2A, POLE2, CBR3, GPR183, ASRGL1, RCAN2, TXNIP, NPTX2, HILPDA, CNTNAP2, SNRPA, COPS7A,
IL10RA, ZNF443, CACNA2D2, IFT52, DFFA, TMBIM4, MTHFD1, BCL11A, NCAPD3, C1orf174, SKIC8, PLN, TMEM165, ARID4A, SRSF6, PDLIM3, VPS28, HAT1, CD93, DUSP11, SLBP, KLF3-AS1, RBBP4, NAP1L2, CP,
STON1, UNG, FBXO5, PHKA2, KIF15, RNF167, SPC25, GAS1, ELP5, NANOG, CFD, CPOX, POLA1, SUB1, TYROBP, PIP4K2B, TCEA2, PPP2R1B, DAPK1, GAS2, TBL1X, IFT46, TMCO6, LYZ, LIG1

Decreased expression (249):
HSPA1A, TM4SF1, CXCL8, KRT14, KRT15, CRYAB, APOD, CHAC1, GABRP, IPO13, CYP1B1, GADD45A, ISG20, CXCL1, MX1, ATF3, HSPB1, GPRC5A, PLK2, NT5E, EGR1, HERC6, ANXA1, IFI27, POU2AF1,
CDKN1A, STC2, IFIT1, IFI44L, ALDH1A1, PLAAT3, BTG1, HMOX1, ADM, IFIT3, CCN2, MALL, TGFA, ISG15, RND3, FNDC3B, PERP, CCL20, PDZK1IP1, RCAN1, IKBKE, MVP, MT1X, TPD52L1, C3,
CXCL2, GNA11, PPP1R15A, TIPARP, BTF3P11, LGALS3BP, MAGEA3, HSPH1, AMDHD2, LTF, TFPI2, DNAJB2, TSPYL5, DEPP1, KRT5, EMP1, CRISP3, SCGB2A2, UBE2L6, CXCL5, SERPINB2, PMAIP1, MMP7, DSP, DKK1,
MYO6, S100A7, AZGP1, RFTN1, IFI6, INPP4B, KLK10, HSPA2, MZB1, SLC3A2, GNG11, TRIM22, DUSP5, SAT1, KRT81, TNFRSF17, MYC, CRYBG1, RRAGD, MT1HL1, IFI44, NEU1, KRT6B, GEM, AREG,
CTSD, MICB, S100A8, KLK11, IFIH1, BAMBI, AKR1B1, SQSTM1, KRT23, IL6, MT1G, RTN4, PIK3CA, CD59, CEBPB, TFRC, SP100, SLC6A14, EEIG1, FABP5, FKBP11, IER5, TCL1A, ECM1, NUDT9,
GLS, IGFBP4, SWAP70, IL1RN, EIF6, LYN, MT1H, DRAM1, SOX10, PHLDA2, DSG3, SPRR3, OGFRL1, TNFRSF12A, CTSL, RHCG, KDM5A, DIPK1A, TACSTD2, MBNL2, RAI14, SOX4, AQP3, ABHD4, TNFSF10,
PRAME, KRT6A, H2BC5, RELB, RSAD2, LPIN1, SAMD9, RRAD, OXTR, INHBA, TRIM16, ZMAT3, ENAH, NFIL3, ASNS, ELF3, ZBTB16, RRAGC, RNPS1, AKR1B10, LCN2, BAG3, VTCN1, EPS8, UBAP2,
XIC, SYNM, MET, KANK1, RABGGTB, YBX3, SPRR2B, OAS2, PLAAT4, S100A9, NEDD9, ZFP36, SGK1, PITX3, ARMCX3, PARP12, TGFBI, LAMP3, SFRP1, LY96, ICAM1, NUPR1, CA12, GARRE1, IFRD1,
TUBA4A, SPINK2, GGT1, MIA, FXR1, TRIP6, ANXA2P2, CRCT1, SYNGR2, MT2A, ABLIM1, HBEGF, SLC2A5, UCHL1, NIBAN1, HIP1R, CD19, SCEL, DDX21, IL1B, MAP1LC3B, HMGA1, KRT16, CLTB, MYO1B,
MAL, UPP1, LRRC8D, PRSS23, S100A10, HSPB8, TNFAIP3, LHFPL2, PDE4DIP, SERPINE1, EIF5B, H2BC12, CAPN3, GREM1, OGA, JAK1, SLC18A1, SMAD7, KLK5, ROPN1B, CCNA2, CD79A, DYNLL1, RALA
